Organism: Homo sapiens
Source: Harmonizome dataset Tahoe Therapeutics Tahoe 100M Perturbation Atlas
Set type: drug perturbation
Association: gene-drug perturbation associations by differential expression of gene following drug perturbation
Measurement: gene expression by RNA-seq

Increased expression (100):
NAMPT, AKAP12, CXCL8, MT2A, ITGB1, SEPTIN9, APP, ERRFI1, EZR, PTPN12, ACTN4, RBM25, FLNB, RNF145, EIF4G2, PDE4D, VIM, GPC6, RPS19, SBF2, SPAG9, SPTBN1, ELL2, GNAQ, TOP2A,
GPRC5A, ATP13A3, ANKRD12, KMT2A, YEATS2, SETD5, HUWE1, CCNH, DSCAM, DSPP, FXR1, MORF4L2, RPS6KA3, GNG12, TAGLN2, ZNF292, PACS1, CBX3, ANLN, COL6A3, FAM13A, SREK1, ATP2B1, MLLT10, VPS13B,
MTSS1, USP9X, UGCG, TPM3, RBMX, PDE4B, JMJD1C, TCF12, IL6, NDRG1, KCNH8, BCAS3, PTPRJ, AMBRA1, HPS3, NECTIN2, GGNBP2, SRP54, NCOA2, YBX1, IMMT, SYNGAP1, BRWD3, TMEM158, STK17B,
ERO1A, TMEM165, SIPA1L3, MSI2, ITGA6, COPA, FRMD6, TMSB4X, ZFAND6, SENP6, PHF3, VAPA, MSN, DYNC2I1, HNRNPUL1, DOCK5, LOC112694756, DCTN4, PRRC2C, AKAP13, FBL, SF3B1, AGO2, HOOK2, CRYBG3

Decreased expression (100):
- IGFBP3 (insulin like growth factor binding protein 3)
- GAPDH (glyceraldehyde-3-phosphate dehydrogenase)
- TGFBI (transforming growth factor beta induced)
- HSP90B1 (heat shock protein 90 beta family member 1)
- CALD1 (caldesmon 1)
- CDH13 (cadherin 13)
- HSPA5 (heat shock protein family A (Hsp70) member 5)
- PSD3 (pleckstrin and Sec7 domain containing 3)
- MYH9 (myosin heavy chain 9)
- NRXN3 (neurexin 3)
- ZSWIM6 (zinc finger SWIM-type containing 6)
- TENT5A (terminal nucleotidyltransferase 5A)
- SEMA5A (semaphorin 5A)
- AP3B1 (adaptor related protein complex 3 subunit beta 1)
- GBE1 (1,4-alpha-glucan branching enzyme 1)
- KCNMA1 (potassium calcium-activated channel subfamily M alpha 1)
- LOX (lysyl oxidase)
- WSB1 (WD repeat and SOCS box containing 1)
- TRA2A (transformer 2 alpha homolog)
- EGFR (epidermal growth factor receptor)
- B2M (beta-2-microglobulin)
- CALU (calumenin)
- COL1A1 (collagen type I alpha 1 chain)
- SEPTIN7 (septin 7)
- MCL1 (MCL1 apoptosis regulator, BCL2 family member)
- VCL (vinculin)
- CCNI (cyclin I)
- TRIO (trio Rho guanine nucleotide exchange factor)
- F3 (coagulation factor III, tissue factor)
- CANX (calnexin)
- COL6A1 (collagen type VI alpha 1 chain)
- HLA-C (major histocompatibility complex, class I, C)
- DNAH11 (dynein axonemal heavy chain 11)
- RAB1A (RAB1A, member RAS oncogene family)
- CD44 (CD44 molecule (IN blood group))
- COL5A1 (collagen type V alpha 1 chain)
- PLOD2 (procollagen-lysine,2-oxoglutarate 5-dioxygenase 2)
- RABGEF1 (RAB guanine nucleotide exchange factor 1)
- DNAJC3 (DnaJ heat shock protein family (Hsp40) member C3)
- TIMP3 (TIMP metallopeptidase inhibitor 3)
- LGALS1 (galectin 1)
- PGK1 (phosphoglycerate kinase 1)
- SEC31A (SEC31 homolog A, COPII component)
- FLNA (filamin A)
- CALR (calreticulin)
- HLA-B (major histocompatibility complex, class I, B)
- SERPINE1 (serpin family E member 1)
- MYLK (myosin light chain kinase)
- GLS2 (glutaminase 2)
- NBEAL1 (neurobeachin like 1)
- HNRNPA2B1 (heterogeneous nuclear ribonucleoprotein A2/B1)
- H3-3B (H3.3 histone B)
- IMMP2L (inner mitochondrial membrane peptidase subunit 2)
- BRIP1 (BRCA1 interacting DNA helicase 1)
- PDLIM5 (PDZ and LIM domain 5)
- TGFB1 (transforming growth factor beta 1)
- TAS2R14 (taste 2 receptor member 14)
- CADM1 (cell adhesion molecule 1)
- SLC8A1 (solute carrier family 8 member A1)
- PRSS23 (serine protease 23)
- ANKRD17 (ankyrin repeat domain 17)
- NABP1 (nucleic acid binding protein 1)
- DPYD (dihydropyrimidine dehydrogenase)
- RAB7A (RAB7A, member RAS oncogene family)
- PJA2 (praja ring finger ubiquitin ligase 2)
- COL6A2 (collagen type VI alpha 2 chain)
- ZCCHC7 (zinc finger CCHC-type containing 7)
- SLC4A7 (solute carrier family 4 member 7)
- FHIT (fragile histidine triad diadenosine triphosphatase)
- P4HB (prolyl 4-hydroxylase subunit beta)
- FAM20C (FAM20C golgi associated secretory pathway kinase)
- STC2 (stanniocalcin 2)
- TMED9 (transmembrane p24 trafficking protein 9)
- ECE1 (endothelin converting enzyme 1)
- CYLD (CYLD lysine 63 deubiquitinase)
- DNAAF9 (dynein axonemal assembly factor 9)
- POTEF (POTE ankyrin domain family member F)
- SND1 (staphylococcal nuclease and tudor domain containing 1)
- PTMA (prothymosin alpha)
- SRSF11 (serine and arginine rich splicing factor 11)
- CRIM1 (cysteine rich transmembrane BMP regulator 1)
- PALLD (palladin, cytoskeletal associated protein)
- APLP2 (amyloid beta precursor like protein 2)
- HERPUD1 (homocysteine inducible ER protein with ubiquitin like domain 1)
- LIMS1 (LIM zinc finger domain containing 1)
- BSG (basigin (Ok blood group))
- JPH2 (junctophilin 2)
- ANKIB1 (ankyrin repeat and IBR domain containing 1)
- RRBP1 (ribosome binding protein 1)
- ADM (adrenomedullin)
- BASP1 (brain abundant membrane attached signal protein 1)
- HSP90AA1 (heat shock protein 90 alpha family class A member 1)
- RUNX1 (RUNX family transcription factor 1)
- CCDC138 (coiled-coil domain containing 138)
- PDXDC1 (pyridoxal dependent decarboxylase domain containing 1)
- SERPINE2 (serpin family E member 2)
- SOD2 (superoxide dismutase 2)
- CMIP (c-Maf inducing protein)
- GLIS3 (GLIS family zinc finger 3)
- CDK13 (cyclin dependent kinase 13)

Set: Malotilate_SW 1088
Malotilate perturbation in SW 1088 cell line (Tahoe Therapeutics)
